GSE241036 0 V 1 ETHANOL MOUSE
Mus musculus, Enrichr library RummaGEO DrugPerturbations 2025

Study: GSE241036
Set type: genes differentially expressed after treatment with a drug or compound
Resource: https://rummageo.com/

Up-regulated or higher (1241):
Eed, Aldoa, Smap1, Rpl17, Hif1a, Pkn1, Ppp4r2, Ebna1bp2, Kctd9, Zbtb2, Uhrf2, Rbpj, Ccnyl1, Smurf1, Btc, Tpp2, Rbbp7, Rap1gds1, Tnip1, Sertad1, Esf1, Eif4a1, Camk2d, Iars1, Xpnpep1,
Atf4, Nkrf, Stk4, U2surp, Zfp143, Foxp4, Itga3, Cep43, Tprn, Kat7, Ints6, Mcmbp, Wiz, Tor1aip2, Zfand2a, Mtap, Pim2, Ero1a, Raver1, Atg12, Wbp11, Stam2, Irf5, Derpc, Urb2,
Zranb2, Fxyd1, Gemin5, Usp22, Rps4x, Csde1, Bnip3l, Zdhhc20, Trmt10a, Med10, N4bp1, Cd274, Samd9l, Eif5, Elp5, Carhsp1, Nucleolin, Alg11, Nrip1, Coxfa4l2, Litaf, Pak1ip1, Trp53, Lonrf3, Kctd10,
Dusp16, Cxadr, Pcgf5, Mob1a, Rab35, Dmtf1, Gpatch4, Sike1, Slc35f6, Tjp2, Psma5, Msh3, Wdr3, Fastkd3, Atg2a, Map4, Dnajc21, Suz12, Parp4, Mrpl38, Mtpap, Avl9, Taf4b, Rmp64, Itgav,
Ube2d1, Pabpc4, Igf2bp1, Ilf3, Slc39a6, Bcl2l14, Chml, Sbno2, Nras, Dlgap4, Npm1, Champ1, Jmjd6, Ube2q2, Eif5b, Cfl1, Cab39, Smad3, Ctdspl2, Taf5l, Klf16, Mbtps2, Tent2, Pgd, Retreg1,
Vps35, Slc30a4, Clcn7, Map1s, Khdrbs1, Rad23b, Plod2, Lrrfip2, Sh3pxd2b, Lyar, Akirin2, Ppp2cb, Orc5, Tpd52l2, Tma16, Wdr75, Sfpq, Pum2, Rps26, Rnd3, Polr3d, Noc3l, Igsf8, Nop58, Zyx,
Shtn1, Srpk1, Nub1, Fam50a, Smarcc1, Imp4, Dhx40, Pfn1, Mthfd1l, Kdm1a, Samtor, Rnf115, Cldn4, Abi1, Tubb6, Pnp, Ost4, Sirt1, Atp6v1b2, Slc10a3, Atad1, Fhl3, Sesn2, Rbm41, Tomm5,
Il36g, Wdr1, Washc4, Nrf1, Rela, Ppia, Wasf2, Cystm1, Ppp4r1, Ddx27, Wipf2, Eif3m, Nr2c1, Nop16, Bcar1, Ttc9c, Dppa3, Pip5k1a, Ywhah, Ppp1r13b, Foxn2, Cited2, Bcl2l1, Zbtb41, Cep83,
Hnrnpu, Dcaf12, Prkx, Pea15a, Banf1, Rnf217, Cfap157, Mtdh, Jcad, Ddx20, Aida, C1qbp, Ippk, Trib3, Tead1, Hax1, Usp14, Pfkl, Nt5c3, Lims1, Rad21, Naa20, Pold3, Tap1, Phf10,
Lamtor3, Rps6ka4, Nifk, Kmt5a, Arl2bp, Nup98, Dnaja2, Pafah1b3, Sfr1, Atp2b1, Cyp20a1, Snx4, Nop2, Hipk1, Rad50, Ctdnep1, Elmo1, Zbtb35, Stxbp3, R3hdm1, Rae1, Vrk3, Rnf44, Hells, Rin1,
Tlnrd1, Snapc1, Cd2ap, Nckap1, Mknk1, Rxylt1, Ube3d, Prkci, Tmem165, Slc61a1, Tbpl1, Dlg5, Suco, Zfp800, Brd4, Susd1, Chm, Zswim4, Nedd9, Tcea1, Cdt1, Gcnt2, Oser1, Mybl1, Ccp110,
Eif3b, Cct5, Cdkn1a, Rnf4, Fam220a, Psme4, Cdv3, Ccdc50, Duoxa2, Zdhhc13, Map2k1, Bmpr1a, Rlf, Vps35l, Smarca5, Sntb2, Rpl7, Prr3, Gnl2, Mtmr6, Tcp1, Tab2, Irf9, Smg5, Dync1i2,
Rdh11, Eaf1, Adm2, Ctcf, Vars1, Vps4b, Lrif1, Smad2, Klhdc2, Tdg, ZNF384, Map3k6, Adss2, Slc9a8, Dtx2, Steap4, G6pdx, Aftph, Ube2o, Pdcd6ip, Dctn4, Psip1, Rab22a, Creb1, Ptpn2,
Phf13, Chic2, Naa25, Tox2, Zwint, Isg20, Slc16a3, Sestd1, Dph2, Dek, Lsm2, Spty2d1, Utp4, Fbxo30, Clcn6, Bmp2k, Gsr, Lrp8, Atn1, Nsrp1, Uba6, Sdad1, Actb, Sephs1, Lrrfip1,
Polr3e, Pank3, Fosl2, Exoc6b, Sars1, Dhx33, Slc25a37, Sf3a2, Paip2, Kctd3, Paxip1, Rps7, Tmem209, Rsl1d1, Pygo2, Atp6v0c, Slc2a1, Gsk3b, Tsr1, Hdgf, Myd88, Cd14, Smarcad1, Stc1, Kics2,
Wdr43, Clasp1, Naa40, Tmtc3, Tent4b, Rps11, Tpm4, Upp1, Vbp1, Mafk, Utp15, Ythdf2, Rheb, Pde4b, Stk24, Golph3, Polr1g, H3-3B, Nup188, Sdcbp, Matr3, Ffar4, Srf, Ecpas, Mettl6,
Sos2, Slc48a1, Tut1, Skil, Smox, Mex3c, Eif3f, Ppp2r1a, Xk, Tcerg1, Psmd7, P4ha2, Ipo9, Ipo5, Camsap2, Tjp1, Aak1, Kbtbd8, Zc3hav1, Reps1, Spire1, Pawr, Pdgfa, Trex1, Ubap2,
Traf6, Krr1, Clint1, Cpd, Smcr8, Actg1, Arl5b, Fzr1, Irak3, Serpina7, Lsm12, Khdc4, Vps37c, Cggbp1, Phldb2, Hnrnpk, Pafah1b2, Fubp3, Rsu1, Ktn1, Dyrk1a, Agfg1, Asb6, Phospho2, Tnfrsf10b,
Agpat5, Lrp10, Zfp281, Gng12, Rsl24d1, Dppa5a, Foxj3, Taf1c, Glmp, Mast2, Enpp4, Zbtb1, Vangl1, Thoc1, Fem1b, Ppp4r3b, Igf2bp2, Rnf149, Myef2, Rnf31, Arhgap21, Desi2, Usp25, Qars1, Dhx15,
Mitd1, Ankrd17, Vhl, Dis3, Arhgdia, Cdk13, Rcc2, Zfp428, Ca13, Tnfrsf1b, Hat1, Trim27, Gab2, Mrpl40, Nol9, Zfp24, Ube2d2a, Arpc1b, Ankrd50, Rnmt, Atp1b3, Efr3a, Fbxo45, Gars1, Afg2a,
Arl6ip5, Nhsl3, Tatdn2, Tor1aip1, Glce, Klf4, Slc35e4, Spsb1, Mif, Elf1, Ugcg, Arid5a, Traf3ip2, Rab6a, Alcam, Cast, Rpf1, Spin4, Kdm5b, Ankrd37, Stk40, Cherp, Snrpc, Tjap1, Nip7,
Tnpo1, Dnajc8, Brd2, Mef2a, Hprt1, Hsdl1, Sav1, Kansl2, Lin54, Etf1, Taok1, Reep5, Zeb1, Nob1, Cdc42, Bag2, Usp43, U2af2, Rala, Zpr1, Faf1, Ptpn23, Purb, Adar, Ttc1,
Rpl12, Pno1, Rabif, Kpnb1, Sowahc, Fyttd1, Fnbp4, Prdm4, Mapk6, Jak2, Trak2, Eif4e2, Cdca4, Cald1, Stx3, Oxsr1, Mmp24, Dnajc5, Eri1, Chchd4, Ipo7, Rnf2, Baz1a, Gpbp1, Blcap,
Uchl3, Tlk2, Setd7, Morc3, Ago2, Ncoa6, Patl1, Xpo5, Spats2, Btf3, Tex30, Man1a2, Utp3, Qser1, Tomm70a, Serbp1, Mrpl45, Ppp1cb, Mix23, Ranbp2, Tmem109, Cttn, Plod3, Ccdc6, Fmr1,
Kpna3, Atg9b, Uck2, Pgam1, Senp6, Utp11, Mfap3, Chka, Nhp2, Ube2m, Sack1g, E2f5, Zdhhc18, Ccdc88a, Ahr, Naf1, Gnai3, Isg15, Med15, Rab11fip1, Tpm3, Stambpl1, Diaph2, Nars1, Apaf1,
Rlim, Otud4, Elavl1, Peak1, Ier3, Ino80e, Lrrc8d, Wdfy1, Ifih1, Phc2, Leprotl1, Clic4, Trim44, Osmr, Anapc16, Psmd5, Siral2, Itga6, Iqgap1, Slc40a1, Bsg, Anp32b, Ints8, Xpo6, Neo1,
Ddx10, Pgm1, Khsrp, Herc6, Axin1, Arih1, Nsa2, Usp32, Ptpn11, Ascc3, Grhl3, Isg20l2, Togaram1, Papola, Rest, Rubcn, Zc3h12a, Tlcd3a, Jak1, Jade3, Prmt3, Bmp8b, Arhgap12, Chmp4c, Atp6v1h,
Ric8a, Tank, Gna13, Hnrnpf, Sf1, Mlkl, Trmt10c, Unc119b, Nup214, Mdm2, Scrib, Rpl19, Pbdc1, Myadm, Smc6, Tmem154, Ubqln2, Tmsb10, Sox9, Socs5, Med13, Map3k2, Ogg1, Seh1l, Pabpc1,
Usp7, Nr1h2, Tasor2, Ccdc71l, Chaf1b, Arhgef5, Mnt, Bloc1s2, Qtrt1, Pdlim7, Zbtb21, Lcp1, Sacs, Cap1, Atic, Caml, Prmt5, Llgl1, Atf2, Hnrnpdl, Acvr1, Med21, Tmod3, Plxna1, Ccne2,
Sh3glb1, Dusp10, Atxn10, Cdc42ep1, Usp12, Nck1, Zfp91, Cpsf4, Ankrd49, Akap13, Smyd5, Usp28, Nfkb1, Fbxo38, WASHC2C, Mier1, Casp8ap2, Cln5, Ctps1, Traf2, Clns1a, Top3a, Bzw1, M6pr, Dusp4,
Prr13, Xaf1, Slc16a1, Ube2j1, Ptpn4, Dcp2, Plcxd2, Carm1, Mospd1, Pes1, Rnf213, Ptpn12, Dync1li1, Slc30a1, Impact, Golga7, Gps2, Arrdc4, Mob3a, Tfe3, Nup153, Phf23, Ifngr1, Cyp51, Tnfaip1,
Snx18, Trnt1, Pcf11, Rbm38, Cct2, Trim28, Hivep2, Pkp2, Ppp2r2a, Gls, Cldnd1, Exosc1, Cenpt, Erlin2, Arfip1, Il4ra, Zbtb18, Bzw2, Spg21, Pogk, Rps15a, Smndc1, ZNF7, Rnd1, Crtc2,
Scamp4, Plp2, Brox, Gmeb1, Mak16, Parp12, Mrgbp, Kars1, Tagln2, Mtpn, Sec24b, Herpud2, Pcm1, Mcu, Nedd4l, Alkbh5, Ptbp1, Rab33b, Cyb5r1, Psmd11, Set, Icam1, Sccpdh, Apex1, Casz1,
Foxred2, Pwwp3b, Rtkn, Ube2z, Pdcl3, Ddx52, L3mbtl3, Chd1, Arpc3, Fst, Prcc, Txnrd1, Fam53c, Map2k4, Rigi, Tax1bp3, Psmd10, Eif6, Cep170b, Dnttip2, Ptbp3, Uba2, Pak2, Tmem115, Sms,
Zfp335, Gnl3, Hgs, Slc7a11, Capn2, Fermt2, Cul4b, Eif4g2, Med9, Rps6ka3, Morc4, Stam, Ube2i, Rpl29, Sf3b3, Ddb1, Rad18, Abcf2, Tcof1, Gxylt1, Svil, Pfkp, Tex10, Zfp664, Adnp2,
Ankfy1, Ppfibp2, Eif2b5, Ctnnd1, Rbm15b, Flnb, Frg1, Scpep1, Ccnl1, Socs6, Rock2, Scn8a, Hectd2, Dstn, Taf1d, Rnf19b, Psat1, Ppp1r42, Srxn1, Ssb, ZNF644, Cnot2, Dbf4, Eea1, Hspa9,
Cbfb, Nup50, Hgsnat, Ets1, Nedd1, Il17ra, Tab3, Cul3, Ap2b1, Ist1, Agps, Rbm45, Nabp1, Ralb, Ndfip2, Washc5, Prkaa1, Arg2, Ppig, Pcna, Xrn2, Zfp553, Ppp1r12a, Cep170, Larp4,
Sh2d5, Tsg101, Kat2a, Slc3a2, Klhl28, Kpna4, Med7, Egln1, Ctsl, Ccnc, Tpd52, Mthfd2, Apobec1, Elf3, Neurl3, Topors, Parp14, Egln3, Metap2, Pa2g4, Ctdp1, Fam162a, Atf6, Tgfa, Mcm6,
Pkn2, Cpsf6, Smg7, Zdhhc5, Stk38l, Lysmd3, Atp6v1f, Iffo2, Knop1, Dazap2, Gadd45a, Bin1, Spred1, Csnk2a2, Rpsa, Usb1, Cbll1, Mapk7, Kpna1, Eif3a, Erap1, Rybp, Tpm1, Aimp2, Traf3,
Kif2a, Eif2ak2, Aaas, Tug1, Ddx3x, Vcf1, G3bp1, Cd68, Fam135a, Gar1, Dnajc2, Fbxl5, Fth1, Ppp1r2, Fam133b, Tpr, Gatad2a, Mark2, Ubap2l, Drc4, Trim47, Bak1, Slu7, Rps24, Ahctf1,
Krt18, Fchsd1, Septin2, Itga2, Sptlc2, Gak, Ldha, Itpkc, Hmgxb3, Mre11a, Kctd5, Ly96, Nkapd1, Dot1l, Zfr, Rsbn1, Hmox1, Cdkn2b, Ppp1r13l, Mcm7, Wdr77, Mcm3, Phf3, Arl8a, Adm,
Tbrg1, Slc7a5, Ube2d3, Ywhag, Arpc2, Lasp1, Sltm, Rbbp6, Kif5b, Bend3, Capza1, Dyrk3, Runx1, Btg3, Smad4, Cct6a, Ell2, Dars1, Impdh1, Cd276, Ier5, Dst, Mtfr2, Ddx31, Trip10,
Rassf1, Prpf19, Pigm, Max, Mier3, EIF2S3, Fiz1, Mapre1, Ptges3, Ampd3, Tdrd7, Ranbp1, Ovgp1, Pprc1, Wac, Chtf8, ZNF292, Gtse1, Rac1, Picalm, E2f4, Hmga1, Pdp1, Tes, Cep192,
Usp48, Cnot4, Fbxw11, Dkc1, Atf1, Trip6, Cactin, Tuba1b, Dnaaf5, Map4k5, Pi4k2b, Pkmyt1, Npat, Ino80c, Polr1f, Ddx18, Septin7, Rhbdd1, Vcl, Cdc5l, Wdr55, Slc44a1, Ercc6l, Rrp8, Duox2,
Dgkd, Zfyve16, Polr2a, Casc3, Acbd3, Cdk17, Pdzd8, Shc4, Toe1, Trim33, Tnks2, Psen1, Ifi35, Lrrc41, Thumpd1, Marchf7, Kif20a, Clic1, Rnps1, Tm9sf4, Net1, Akt1s1, Rbis, Atosb, Nop56,
Dimt1, Rhog, Gla, Ywhaz, Ubap1, Serinc5, Zfp207, Ralgapb, Specc1, Zswim8, Pwp1, Tnfrsf12a, Vapa, Actr3, Plaa, Mta2, Ppp1r15a, Grb10, Rdh10, Acot9, Nop14, Slc7a1, Aff1, Scaf8, Ajuba,
Topbp1, Impdh2, Abcc1, Arhgap5, Tubb4a, Daxx, Ints13, Pip4p2, Sap30, Txnl1, Maoa, Rffl, Aldh18a1, Coro1c, Flvcr1, Ak6, Ndc1, Dnttip1, Micall1, Rpf2, Itgb1, Wdr46, Mast4, Lyset, Dhx58,
Fkbp1a, Pxdc1, Sf3b4, Sowahb, Atp13a3, Ddx21, Mapk1ip1l, Pafah1b1, Ythdf1, Rpl18a, Rtp4, Rrp7a, Dvl2, Ncdn, Mex3d, Ndrg1, Cul1, POM121C, Sinhcaf, Kti12, Rnh1, Tmem185b, Gbe1, Tsc22d2, Katnbl1,
Mapkapk2, Kdm2a, Kdm3a, Pnpt1, Pkm, Ifrd1, Arf6, Adrm1, Qki, Slc12a2, Wdr5, Noc2l, Riok3, Rars1, Ywhae, Dhx37, Dr1, Asns, Nr2c2ap, Tgm2, Kbtbd2, Shoc2, Eif2s2, Qrich1, Psmd8, Ptrh1,
Cstb, Eif4ebp1, Prkab2, Get3, Samd4b, Dgcr8, Esd, Plpbp, Eif2s1, Tuft1, Ppan, Chd4, Cnot7, Nle1, Rbbp8

Down-regulated or lower (960):
Aadat, Aamdc, Abat, Abcb11, Abcc2, Abcc6, Abcc9, Abcd3, Abcg5, Abcg8, Abhd14b, Abhd15, Abhd18, Abhd3, Ablim3, Abtb3, Acaa2, Acad11, Acad8, Acad9, Acadvl, Acbd5, Ackr5, Acox1, Acox2,
Acp2, Acsm1, Acsm3, Acsm5, Acvrl1, Adam11, Adamts10, Adamtsl3, Adap1, Adap2, Adcy5, Adcy7, Adcy9, Adgra2, Adgre1, Adgre5, Adgrf5, Adgrl1, Adh4, Adh7, Adk, Agl, Agmat, Agpat3, Agt,
Agtrap, Agxt2, Aif1, Akap1, Akna, Akr1e1, Akr7a5, Aldh2, Aldh4a1, Aldh5a1, Aldh7a1, Aldh8a1, Amacr, Amdhd1, Amigo2, Amotl1, Amph, Amt, Anapc13, Anapc2, Ankrd46, Antkmt, Anxa6, Ap1m2, Apbb1ip,
Apeh, Apoa5, Apob, Apoc1, Apoc2, Apoc4, Apoe, Apoh, Aqp1, Aqp11, Araf, Arap3, Por, Arhgap15, Arhgap19, Arhgap30, Arhgap31, Arhgap4, Arhgap45, Arhgap9, Arhgdib, Arhgef15, Arrb1, Arrb2, Arvcf,
Asah2, Asb13, Aspdh, Atl3, Atp11c, Atp13a2, Atp23, Atp5f1e, Atp5pd, Atraid, Atrnl1, Axl, Azgp1, B3galt1, B4gat1, Baat, Bace1, Bahcc1, Bank1, Batf3, Bbox1, Bcar3, Bcat2, Bcl11a, Bcl2,
Bcl7a, Bcl9l, Bco2, Bicra, Bloc1s5, Bscl2, Btbd2, Btnl9, C1qa, C1qb, C1qc, C1qtnf1, C1rl, C2cd2, C2cd2l, C3ar1, C5ar2, Cadm2, Calcrl, Calhm6, Camk2n1, Camta2, Cant1, Cav1, Cavin2,
Cbr4, Ccdc141, Ccdc159, CCL21, Ccm2l, Ccs, Cd226, Cd300a, Cd300lg, Cd38, Cd3d, Cd53, Cd55, Cd5l, Cd84, Cdc50b, Cdh13, Cdh18, Cdhr5, Cebpa, Cebpzos, Cep250, Cers4, Cers6, Cfap68,
Cfp, Chad, Chchd2, Chd3, Chdh, Chn2, Cideb, Cisd1, Clcc1, Clec14a, Clec1a, Clec1b, Clec4f, Clec4g, Clec5a, Clmn, Cmklr1, Cnpy2, Col18a1, Colec10, Commd5, Comt, Coq2, Coq3, Coq9,
Coro2b, Cox4i1, Cped1, Cpn2, Cpox, Cpq, Cpt2, Cryl1, Csf1r, Csf2rb, Csk, Cspg4, Ctcfl, Scp2, Ctif, Ctsh, Ctso, Ctss, Cutc, Cux1, Cxcl12, Cxcr3, Cyb5rl, Cyba, Cybb,
Cpn1, Cyp19a1, Cyp27a1, Cyp4b1, Cyp4x1, Cyria, Cysltr1, Cyyr1, D2hgdh, Daam2, Dcx, Ddrgk1, Ddt, Def8, Dennd1c, Dennd2a, Dennd2d, Dennd4b, Deptor, Dffa, Dgka, Dgkg, Dglucy, Dhdh, Dhtkd1,
Dkk3, Dlc1, Dmpk, Dnajb13, Dnase1l3, Dnase2b, Dock10, Dock11, Dock2, Dock8, Dok2, Dolpp1, Dpm3, Dpp4, Dpyd, Dpys, Dqx1, Dse, Dtd2, Dtx1, Dysf, Dzip1, E2f7, Ebpl, Ece1,
Echdc2, Edf1, Egf, Egln2, Ehd3, Lbp, Ei24, Eif4ebp2, Elac1, Elmo3, Elovl2, Emilin1, Eng, Engase, Enpp1, Enpp3, Entpd1, Epas1, Epb41l4b, Epha1, Epha5, Epn1, Erbb3, Esrp2, Esrrb,
Etfb, Etfbkmt, Eva1b, Evi2b, Evi5l, Evl, Eya2, F13b, Faah, Fads6, Fahd1, Fam20a, Farp2, Fbf1, Fbln1, Fbxo3, Fbxo8, Fbxo9, Fcer1a, FCGR1A, Fchsd2, Fdxr, Fermt3, Fev, Ffar2,
Fgf1, Fgfr3, Fhod1, Fign, Filip1l, Fkbp15, Fli1, Flt1, Flt4, Fmo1, Fmo2, Fmo5, Fnbp1, Foxf1, Ftcd, Fuca1, Fut7, Fxyd1, Fyb1, Fyco1, Fyn, G6pc1, Galm, Ganc, Gas1,
Gatd3a, Gatm, Gcdh, Gcgr, Gdpd5, Gfap, Ggcx, Ghrl, Gimap1, Gjb1, Gjb2, Glo1, Glt1d1, Gltpd2, Glud1, Glul, Glyctk, Gnao1, Gne, Gng2, Gpcpd1, Gpihbp1, Gpr146, Gpr18, Gramd1b,
Grb14, Grb7, Greb1, Grhpr, Gria4, Grid1, Grip2, Grtp1, Gsg1l, Gstz1, Gtf2i, Gucd1, Gucy1a2, Gys2, Gzf1, H6pd, Hacd3, Hacd4, Hagh, Hao1, Hcls1, Hebp1, Hectd3, Hectd4, Hfe,
Hhipl1, Hint2, Hint3, Hip1, Hipk2, Hjurp, Hjv, Hk3, HLA-DMB, HLA-DOA, Hlcs, Hmgb1, Hnf1a, Hnf4a, Hnrnpul2, Hoga1, Hopx, Hpn, Hsd17b4, Hspa12a, Hspe1, Hyal1, Ido2, Ifi30, Ift172,
Igfals, Igfbp4, Igfbp7, Igsf6, Ikzf1, Il10ra, Il1b, Il2rg, Impa2, Inhbc, Inmt, Inpp5d, Insm1, Insr, Ipo8, Ipp, Iqgap2, Irag2, Irf8, Irs1, Isoc1, Itga1, Itga4, Itga9, Itgal,
Itgb7, Itpkb, Itsn1, Ivd, Jade1, Kalrn, Kank1, Kank3, Kcnab2, Kcnb1, Kcnip3, Kcnj10, Kcnj15, Kcnk13, Kcnk6, Kcnn2, Kcnq1, Kctd12, Kdr, Kif7, Klc4, Klf1, Klhl3, Klhl36, Klhl5,
Klkb1, Kmo, Ksr1, Ksr2, Kyat3, L2hgdh, Lactb, Lamc1, Lamp2, Lamtor2, Lamtor4, Laptm5, Lars2, Lbh, Lcat, Lfng, Lgalsl, Lipe, Lmo7, Lonp2, Lrba, Lrp1, Lrp4, Lrrc25, Lurap1l,
Ly86, Lzts2, Madd, Maf, Magix, Maml2, Man2b1, Man2b2, Maob, Map3k13, Gck, Map4k2, Gckr, Marchf6, Marveld1, Masp2, Mat1a, Mavs, Mc3r, Mcc, Mccc1, Mccc2, Mcee, Mctp1, Me3, Megf9,
Mertk, Mfn2, Mgam, Mgp, Mical3, Micos13, Mief2, Miga2, Mlxipl, Mmaa, Mmp27, Mmrn1, Mmut, Mn1, Mpc2, Mpdz, Mpst, Mrc1, Mrpl14, Mrpl2, Msr1, Msrb1, Mtarc2, Mthfd1, Mtmr4,
Mttp, Mtus1, Muc6, Mustn1, Mxd4, Mylip, Mylk, Myo18a, Myo1f, Myo1g, Myo6, Myorg, Myrip, N4bp2l1, Naa60, Naprt, Nat9, Nav1, Naxd, Nbr1, Ncf2, Nckap1l, Ndrg3, Ndufa2, Ndufa6,
Ndufaf8, Ndufs1, Ndufs7, Necab1, Nf2, Nfam1, Nfia, Nfic, Nfix, Nfs1, Niban1, Nipal3, Nipsnap1, Nit1, Nit2, Nkg7, Nlrc4, Nlrp1a, Nlrp6, Nlrx1, Nme3, Nmrk1, Notum, Npr1, Nr1h3,
Nr1h4, Nr1i2, Nr2f1, Nr2f2, Nr2f6, Nr5a2, Nrros, Nthl1, Ntn1, Ntng2, Ntpcr, Ntrk2, Nudt1, Nudt12, Oaf, Ogdh, Oit3, Oplah, Or2h2, Osbpl1a, Otc, Otx2, Oxct1, Oxr1, P2ry1,
P2ry12, Pank1, Pappa, Paqr9, Patj, Patz1, pc, Pcbd1, Pcbd2, Pcca, Pck1, Pcmtd1, Pcsk7, Pdcd4, Pde3a, Pde3b, Pde7b, Pdf, Pdk2, Pdzk1, Per3, Pex11b, Pex11g, Pex16, Pfkm,
Pglyrp2, Phactr2, Phka2, Phkb, Pi16, Pid1, Pigr, Pik3c2b, Pik3cd, Pik3cg, Pik3r6, Pink1, Pitpnm2, Pla2r1, Plbd1, Plcb2, Plcb4, Plcl1, Plek, Plekha6, Plekhb1, Plekhg6, Plekho1, Plin5, Pllp,
Plod1, Plppr5, Plvap, Plxnb2, Pnkd, Pnpla7, Pou3f3, Ppara, Ppargc1b, Ppm1b, Ppp1r16b, Ppp1r9b, Ppp6r2, Prcd, Prex1, Prkcq, Prlr, Proc, Prox1, Proz, Prr33, Prr5l, Prrg2, Prss53, Tep1,
Ptpn6, Ptprb, Ptprd, Pxmp2, Pmp22, Pxmp4, Tns1, Pyroxd2, R3hdm4, Rab3d, Rab6b, Rac2, Ramp1, Rap1gap, Rarg, Rasa3, Rasa4, Rasgrp1, Rbfox3, Rbl2, Rbm47, Rcbtb2, Rcsd1, Reep6, REN, Rgl1,
Rgs5, Rhbdd2, Rhoh, Rimbp2, Rims3, Ring1, Rmdn1, Rnf123, Rnf150, Rnf214, Rnf43, Rogdi, Rpl10l, Rpl13, Rpl3, Rpl34, Rps6kb2, Rreb1, Rtl6, Rtp3, Rxra, S100a6, Safb2, Samd14, Saraf,
Satb1, Scarb2, Scarf1, Scn2b, Scn7a, Scrn2, Sdc3, Sdhaf4, Sdr9c7, Sec14l2, Sec16b, Selenoo, Sema3f, Sema6d, Sephs2, Sepsecs, Serpinc1, Serpind1, Setbp1, Sfxn5, Sgpp1, Sh3bp1, Sh3bp5, Sh3kbp1, Shpk,
Siglec1, Sipa1l2, Sirpa, Sirt3, Slc10a5, Slc11a1, Slc12a7, Slc15a3, Slc16a12, Slc17a3, Slc1a2, Slc22a3, Slc25a13, Gda, Slc25a16, Slc25a23, Slc25a34, Slc27a5, Slc27a6, Slc2a2, Slc2a9, Slc35d1, SLC35E2B, Slc38a1, Slc38a4, Slc43a2,
Slc44a2, Slc49a3, Slc67a1, Slc6a13, Slc6a7, Slc7a8, Slc8a1, Slc9a9, SLCO1B3, Slco2b1, Smarca2, Smpd2, Sned1, Snrk, Sntb1, Snx29, Soat1, Sod3, Sorbs3, Sox5, Sox6, SPATA31F1, Sphk2, Spi1, Spns3,
Sprn, Sptbn2, Srpx, Srr, Ssbp3, Stab1, Stab2, Stard10, Stard5, Stard7, Stard8, Stim1, Stk16, Sucnr1, Suox, Susd3, Syne1, Taok2, Tbc1d16, Tbc1d2b, Tbck, Tbkbp1, Tbx2, Tbxas1, Tcea3,
Tcf7l2, Tcn2, Tdo2, Tef, Tek, Tfcp2, Tgfbi, Tgfbr3, Thoc5, Thrb, Tie1, Tifab, Timmdc1, Tle5, Tln2, Tlr6, Tm2d2, Tm6sf1, Tmc8, Tmco1, Tmed4, Tmem126b, Tmem132a, Tmem176a, Tmem204,
Tmem205, Tmem219, Tmem220, Tmem250, Tmem273, Tmem53, Tmem63b, Tmprss6, Tmsb4x, Tmt1b, Tnfaip8, Tnfrsf11a, Tnfrsf21, Tnrc18, Tnrc6c, Tor4a, Tpcn1, Tpo, Trak1, Trappc9, Trib2, Trim2, Trmt2b, Tro, Trp53inp2,
Trpm2, Tsen34, Tshz2, Tspoap1, Tst, Ttc23, Ttc36, Ttc38, Ttc7, Ttyh3, Tubb1, Txndc15, Tyrobp, Tysnd1, Ucp2, Unc5a, Unc5cl, Unc93b1, Upb1, Urod, Uros, Ushbp1, Usp40, Uvrag, Vamp8,
Vav1, Vipr1, Vkorc1, Vps13c, Vsir, Vstm5, Vwce, Vwf, Was, Wbp1l, Wdr83, Wipf1, Wwc1, Xylb, Zc3h7b, Zcchc24, Zeb2, Zfand1, Zfp366, Zfp467, Zfp512b, Zfp523, Zfyve1, Zgpat, Zhx3,
Zkscan7, Zmym3, Zmynd8, ZNF707, ZNF839, Zranb3, Zzef1
